Depression 1596 human GSE12654 sample 462
Homo sapiens, Enrichr library Disease Perturbations from GEO

Study: GSE12654
Set type: genes differentially expressed in disease samples or models against controls
Resource: http://www.ncbi.nlm.nih.gov/geo/

Up-regulated or higher (291):
NRGN, EIF4A2, NRXN1, SERINC1, CYCS, WASF1, ATP1A2, RPL4, GRIA2, TCEAL1, CDK2AP1, DPYSL3, PPP2CB, RTN4, RPLP0, GFAP, SLC25A36, CTNNA2, BCLAF1, ACTR1A, SCRN1, EIF5, ATRNL1, CAMK2A, WDR47,
CYB5R3, NDRG4, HERC2P9, ARPC2, MPC2, JUNB, PRCC, MAOB, RPL37, WSB1, DHCR24, GPM6A, CEBPD, STAT4, ATP2A2, RPL24, COX5B, CARM1, MAP1A, MICU1, LDHB, RPL18, MT1B, MBP, MAL,
APOD, ARPP19, NDUFB5, DDR1, JUND, RPS27, INPP5F, BASP1, MT1A, SPCS2P4, RPS23, PTPRT, EPS15, NR4A1, CDC25B, HSP90AA1, SERPINE2, CAMSAP2, PMP22, MYO10, SERPINA3, TRIM2, HLA-A, NACC2, C14orf132,
RGS4, SOD1, EIF3K, CHMP1A, RPL35, BTG2, LARP1, INA, GSTT1, MORF4L2, SCHIP1, COPA, SNAP25, UBB, ATP6AP1, ATP5PF, SYNE1, SRP9, PJA2, RPL31, CLU, RPS6, GAPDH, TUBA1B, CHL1,
HLA-C, PHLDB1, DYNLT3, PARP1, MAGED1, ABLIM1, G3BP2, TSC22D1, BEX4, CD46, EIF1, NUCLEOLIN, RPLP2, VAMP7, DUSP14, NACA, SCRG1, CHST1, GNG10, CNN3, DDN, CLUH, GABBR1, NME1-NME2, PALM,
MGST3, TXNIP, CARS1, ENC1, DSTN, ATP5MJ, RPL19, MAPK6, ETV5, COX7C, SFI1, GABARAP, GPX3, L1CAM, SFXN3, MYOM1, CTIF, SNX3, PGAP4, LOC613037, CHI3L1, RPS4Y1, RPS7, PRNP, PCDH8,
RPL23A, CSRP1, SKP1, TMEM131, PTN, DLG4, RPL17, AGRN, RHBDL1, CEBPB, GNB1, CANX, CAMKK2, HOPX, SEPTIN2, MAPK10, MAP1LC3B, CNTNAP2, RPL21, RPL9, DGCR2, HMGN2, TUBB2B, RPL6, CCK,
PKIG, FTL, DDIT3, IFITM3, BLTP1, MTUS1, RAD21, YBX1, MT1E, PLK2, AARS1, HNRNPH3, GOLGA8A, RGS2, EFHD1, CAMTA2, TSPO, FAM107A, RPS11, ADGRL1, HBB, RPL41, RPS16, EIF4H, QDPR,
SYT1, RPS25, RPL15, EEF2, ALDH5A1, RPS28, RPL36A, CRYAB, HSPA5, SLC2A3, CLSTN1, HMGB2, REEP5, TPI1, PITRM1, HSPB1, SERPINI1, ARC, ITM2B, SATB1, YWHAQ, R3HDM1, OLFM1, NDUFA5, LMO3,
USP32P1, ELOB, SMARCE1, PREPL, CIT, RTN1, BTBD8, HBA1, POLR2I, ZNF365, RIMS3, LOC642817, BTBD3, GPI, MFGE8, PIP4K2B, RPL37A, RIMBP2, STOML1, MT1X, SURF1, SPARC, EEF1A1, SECISBP2L, CALM1,
UQCRH, MTSS2, MAP2K2, SYT11, CTNNB1, RNF11, B2M, VIM, RPS27A, OSBPL1A, ANAPC13, H2AC18, ACADM, SERP1, CARTPT, NEFM, BSN, GAS7, SLC39A14, EGR3, BGN, DDX17, PTGDS, HSPA1B, CDK14,
MT1M, PGD, LOC100507620, ENO1, LDB2, FOS, COPG2IT1, NPIPB3, PTGS2, CPNE1, CHN1, TPT1, ABR, CD81, MYL6, SELENOP

Down-regulated or lower (309):
CNTN2, PPP2R5D, KRT17, ARF5, RPS17, NPY, PFKM, LAMP1, SRRM2, ATP1B1, BCAP31, USP5, WASF3, CD200, CS, SUN2, ATP1A3, PGAM1, RPSA2, TUBB4B, ANKRD12, PLOD3, RPS3, STXBP1, SNCB,
PCLO, RNF4, CCT7, MAPK8IP2, HINT1, AP1B1, AP2M1, R3HDM2, SH3BP5, OS9, GANAB, PCP4, S100A13, GPR37, KIF21B, DMTN, MT1G, TAF15, MT3, TNK2, GSTA4, AMPH, PITPNM1, BCAS1, RAC3,
LY6G6C, ATP5PD, BNIP3L, AGPAT1, FASN, DNAJB6, SYNGR1, UCHL1, PRPF19, VARS1, RPS18, RPLP1, CFL1, EIF3CL, TUBB3, MDH1, GABRD, SV2A, TMEM147, SLC31A2, UBE2G2, PPFIA3, STMN2, UQCRB, NELFB,
NAP1L4, HSPD1, LYPLA2, FAIM2, SUPT5H, CHMP2A, SELENOW, ATP1B2, SLC30A3, RPS29, RPL3, TMSB4X, COX7A1, AP2A2, BECN1, RAB6B, PHGDH, SLC75A1, BBLN, RNF14, PIP5K1C, RNPS1, HMOX2, NNAT, TADA3,
R3HCC1, PINK1, ATP5ME, SYT5, LYRM9, COX7A2, TUFM, FKBP4, DHX30, TUBA3D, DAPK3, LZTS3, ETFB, CORT, OGFR, NBL1, SORL1, SEPTIN9, DRAP1, SCAMP5, EIF6, ZCCHC24, SARS1, ALDOA, SOX10,
ANXA6, PTP4A2, KCTD2, TMEM63A, RPS9, ANXA2P3, MAP2K1, TMED2, AHSA1, SNRNP70, COX4I1, PTPRN, PLP1, ALDOC, ACTR1B, MPI, RING1, FNBP1, CPE, PLOD1, IDI1, COX8A, RPL30, TAGLN3, TUBG1,
RAP1GAP, RPS24, GSTO1, NREP, RANGAP1, COX6A1P2, SNCG, LMTK1, MAG, TUBA4A, HSP90AB1, PFN1, TOMM70, CCT2, CHD3, CADM3, CRYM, ATP6V0C, SEPTIN4, VAMP2, PDHB, OTUB1, MADD, CTDNEP1, STX1A,
NDN, CSNK2B, MAPK8IP1, NCALD, PDE8A, NMNAT2, SLC8A2, PHYHIP, EPN2, PRKAR1B, MICAL2, CAMK2G, TBC1D9, DDOST, SERPINF1, DDB1, GABARAPL1, AP2B1, PLPP3, RPL38, EPB41L3, MEG3, SPAG7, RNF187, APP,
TXN2, PSD, GNAI2, USP11, CHGA, ARF3, PEA15, PPP2R1A, TUBB, TSPYL2, CLSTN3, TRIB2, FKBP8, SZT2, UBE2S, SUMO3, CHD5, PSMB3, LRPAP1, ZNF428, TXN, NDUFV1, HSPA12A, HAGH, DPP6,
GPX1, ACTL6B, CAPNS1, RPL8, LDOC1, CSNK1D, ASAH1, RRAGA, MAZ, CA11, PCDH9, TSC22D4, KLC1, ARFGAP2, TAPBP, UBE2M, YWHAB, UBA1, SGSM2, CACNG3, NDUFAB1, CBX7, GRK2, ARHGDIA, FTH1,
EI24, TUBA1A, HGS, CPNE6, ENSA, KCNJ4, NEFH, NACAD, GAD1, KLHDC3, DGKZ, ANP32B, POLR2E, DENND2B, NCSTN, SDC3, PSMC3, HYOU1, PSMB5, MT2A, BAG6, NEURL1, NUAK1, TUBB4A, STMN1,
SNURF, DNM1, COPS6, SST, APLP1, AMFR, MAST3, RPS14, CDIPT, PI4KAP2, ATP9A, ISCU, PPIB, NIPSNAP1, SLC25A46, JAG2, PTMS, CKB, RPL11, HPRT1, GRM4, HPCA, MAPRE3, EXTL3, PSMC1,
CABP1, NSF, PCDHGA9, FLRT1, RBM3, ADGRB2, KIF3C, NDUFA1, VSNL1
